Gene list: CPC006 A375 24H-gemcitabine-0.08
Species: Homo sapiens
Database: Enrichr library LINCS L1000 Chem Pert
Set type: genes differentially expressed after treatment with a drug or compound
Resource: https://clue.io/

Up-regulated or higher (212):
AASS, ABCA5, ABCA6, ABCF2, ACAA2, ACO2, ADAMTS7, ADAP1, ADCYAP1, ADRA1A, AHR, AKR1B1, ALDH7A1, AP1M2, AP2S1, APOE, AQP1, ARHGAP28, ARHGEF10, ARIH1, ARL4A, ARL8B, ARMC1, ARPC2, ARSD,
ASB4, ATP1B1, ATP2B1, ATP2B3, ATP2C1, ATXN10, ATXN2L, AURKA, BAP1, BMP15, BNC2, BTF3P11, BZW1, C6orf62, CA3, CALM3, CALU, CAPG, CAPN10, CASQ1, CCDC177, CCDC59, CCHCR1, CCL25, CCND2,
CCR9, CD44, CHD8, CHMP4A, CLCNKB, CMAS, COIL, COLQ, COPS7B, COPS8, COPZ2, CREBL2, CYP4A11, CYP51A1, DAP, DDB2, DDIT4, DDX31, DGCR11, DGCR6L, DICER1, DIPK2B, DNM1L, DPM2, DR1,
DTNA, DTX2, DYNLT3, EAPP, EI24, ELAC2, ELAVL2, ELOVL6, ENC1, ENDOU, ERAP1, EXOSC4, FGF5, FOXC2, FOXL1, FOXN3, FRY, FSD1, FTSJ3, FUT4, FZR1, GABRB3, GAPDH, GDF10, GET1,
GIN1, GNL3L, GPR107, GUF1, H2BC8, HAB1, HAVCR1, HEMK1, HNF4G, HNRNPAB, HOMER2, HSF1, HTR3A, HUNK, HUS1, ICOS, IFNW1, IL16, IL21R, IL6ST, IL9R, ITGB3BP, ITGBL1, ITIH4, ITPR1,
ITSN1, IVNS1ABP, JPT2, KAT8, KAZN, KCND3, KCNF1, KCNK5, KCNMA1, KDM4A, KHNYN, KIF18B, KIF5C, L1CAM, LAP3, LDAH, LRPAP1, LSM14A, MAGOHB, MAP2K5, MARS1, MOCS2, MPC2, MPZL1, MSX1,
NABP1, NFKBIB, NOX4, NPHP4, NPM1, NPRL3, NR0B1, NR0B2, NR1H2, NR3C1, NR4A1, NSUN5, NSUN5P1, NTRK2, NUP214, OAT, OMD, P4HTM, PATJ, PDLIM4, PKP3, PLEKHA6, PNLIPRP2, PPFIBP2, PRPF4,
PSMD10, PSORS1C2, PWP1, QKI, RAB3GAP1, REG1CP, SCAMP4, STAT3, STXBP1, SULT1E1, SYK, SYTL2, TAF4, TAFAZZIN, TAPBPL, TBC1D1, TBC1D9B, TCERG1, TCP10L3, TGFB2, TGFBR1, TLE4, TM9SF1, TMEM106C, TXNRD1,
UBE2C, UBR7, UGCG, UTP14A, VAMP2, VEGFA, WASHC3, YME1L1, ZNF10, ZNF148, ZNF33B, ZNF512B

Down-regulated or lower (141):
ABCC8 ABCD1 ABCF3 ABHD5 ACOT7 ACSL5 ACTR5 ADAMTS2 ADGRB3 ADO AGPAT2 AJAP1 AOPEP AP1S1 AP1S2 ARHGAP33 ARTN ASAP3 ASS1 ATP5MJ ATP6V0A2 ATP8B2 B4GALT7 BABAM2 BACE2
BHLHE40 BICD2 BIRC2 BIRC3 BRCA2 BRIX1 CACNA1I CACNB1 CALR CAPN1 CAPRIN1 CASP3 CCL22 CD27 CD2BP2 CD69 CDC42SE1 CDH2 CDK10 CEBPE CEP57 CHEK2 CHKA CHRNG CLEC7A
CNOT6 CNTLN CNTNAP1 COL11A2 COL18A1 COL4A6 COPB2 COX5B CPNE6 CPSF7 CREBBP CRYBB1 CYP1A1 CYP2A6 CYP3A43 DAXX DENR DEPDC5 DHRS2 DIAPH1 DLG3 DNAH3 DNPH1 DPY19L2P2 DSCR4
EBP ECEL1 EGFR EIF5A EML3 ERG ESRRA EVA1B FAM114A2 FAM120A FH FXR2 GABRR2 GADD45A GFER GFI1B GHR GPRASP3 GPRC5B GRAMD1C GRN GTF2A1 H2BC8 HADHB HBB
HLA-DMA HLA-DRA HMG20B HOXB6 HOXB8 HSPA1A IGF2R ITGB3 KDSR KIF14 KIFBP KNOP1 LINC00574 LINC01565 MARCKS MELK NT5DC2 NTRK2 OXCT1 PNLIPRP2 PPIG PRKACA PTK2 PUM2 RAI14
RALGDS RC3H2 RNH1 SBSPON SMARCA4 ST3GAL6 STAT5B TOP2A UBE3B WDTC1 YWHAH-AS1 ZNF593 ZNF839 ZNHIT1 ZPBP ZRSR2
